Organism: Homo sapiens
Source: Enrichr library LINCS L1000 Chem Pert
Set type: genes differentially expressed after treatment with a drug or compound
Resource: https://clue.io/

Up-regulated or higher (118):
ATP6V0E1 ESR1 RPA2 CCL25 NR0B2 FSCN1 ACTG1 CAPN10 STK10 NOTCH1 HIGD2A CDH3 HHEX EZH1 PRKAG2 NABP1 GTF2F1 SLC27A3 A2M ELAVL1 CAV3 CRBN CREB1 ENDOU HNF4G
SDHAF3 NOX1 NAXD TFDP1 EDEM3 KIAA0753 GUF1 GATD3 EEF1D SYK MPIG6B CCNA2 CDK4 GNAZ EEF1E1 A4GALT KLK8 HBS1L HDGFL3 NPR1 CCR9 DSTNP2 GJA9 CBFA2T2 COL1A1
HAUS5 TNFRSF11B DNMT3L PPARG ERLIN1 FAM53C GCFC2 APEH FRS2 CNKSR1 PPP2R5D THAP11 CCKAR TRIM13 CAPN7 CYP2R1 HMX1 RAP1GAP CAPG DHRS7 CDHR1 HIGD1B KDM4B CSDE1 ADCYAP1
TRAP1 ELP4 VWA7 COPS7A CACNA1D C5 POLE2 DOCK6 BCR ASRGL1 NRL SYNGR3 ETV2 OAT CORT TAOK1 DENND2D GABRA3 HLA-C DDX18 HINT1 PMM2 HSD17B11 GUCY1B2 CA5BP1
BTF3P11 HTR5A APOE CRISP1 ATXN10 LOXL1 CFP RHOV CIB2 DTX3 DYRK1A ALG8 DOCK2 AKR1C2 CAV2 XPNPEP3 DCAF10 DPM2

Down-regulated or lower (275):
AAK1, ABHD6, ACADL, ACOT13, ACOT7, ACRV1, ACTA1, ACTB, ACTR5, ADAM3A, ADAM5, ADAMTS2, ADAMTS7, ADAMTS9, ADCK2, ADCY1, ADGRA2, ADGRE3, ADRB2, AHCYL2, AKR1C1, AKT1, AKTIP, ALAD, ALDH6A1,
ALOX12, ALOX12B, ALOX5, AMBRA1, AMD1, AMH, ANKHD1, ANKLE2, ANO10, AOAH, AP1M2, AP4S1, APAF1, APBB2, APOA1, APP, APPBP2, APRT, ARAP3, ARFGEF2, ARHGAP26, ARHGEF10, ARL1, ARMC8, ARMCX5,
ARSB, ARTN, ASB1, ASB8, ASGR1, ASNS, ASTN1, ASXL1, ATP2C1, ATP5MJ, ATP6V0A1, ATP6V0C, ATP8B4, ATP9A, AURKA, AVEN, BABAM2, BACH1, BAD, BCAT1, BCL6, BCLAF1, BMAL1, BRD3OS, BTD,
BTN3A1, C19orf53, C22orf46P, C2CD2, C7, CACFD1, CACNA1I, CACNG1, CACNG2, CADM4, CALR, CALU, CAPNS1, CAPRIN1, CASP10, CASP3, CBLB, CCDC81, CCL5, CCNK, CD163, CD164, CD47, CD55, CD6,
CD84, CD86, CDC123, CDC14A, CDC16, CDC27, CDC42EP3, CDH18, CDHR5, CDKAL1, CDKL5, CENPA, CEP85, CES3, CETP, CHD9, CHRNA4, CHST3, CIAO3, CLDN9, CLN3, CLSTN1, CLTC, CNIH1, CNN3,
CNOT4, CNTLN, COA1, COL10A1, COL4A6, COL5A1, COPE, COX5B, COX6A1, COX7A2, CRB1, CRK, CRYAB, CTRL, CYFIP2, CYP1A1, CYP2C9, DAXX, DBN1, DCAF13, DCAKD, DDOST, DDX27, DEGS1, DLX4,
DNAJA2, DNAJC1, DOT1L, DSCC1, DSP, DUSP7, DYNC1H1, EED, EGFR, EHMT1, EIF4EBP1, ELK4, ELMO1, EMX1, ENOPH1, EPB41L1, EPHA4, ERG, ESRRA, ETF1, FAM13A, FERMT2, FGF18, FGFR1, FGFR2,
FLAD1, FLJ11292, FMO2, FOLH1, FRAT2, FUBP1, FUT2, FXYD3, GABBR1, GABRG2, GATA3, GFI1B, GK, GLRX, GMIP, GML, GNAS, GNB3, GPATCH3, GPLD1, GPR161, GPRASP3, GPX7, GRK3, GRM1,
GTF2A1, GTPBP4, GUCA2B, GUCY1A2, H2AC4, H2AC6, H2AC8, H2BC5, HAMP, HCN2, HIF1AN, HLA-DMA, HMGCS1, HNRNPC, HPCA, HROB, IFI44L, IKBKE, IL1B, IL27RA, ITCH, ITGB5, JMJD6, LAGE3, LAMA3,
LINC00574, LINC01558, LINC01565, LRRC41, LSR, MACF1, MAPKAPK5, MBTPS1, MIF, MPP3, NENF, NRP1, OGT, OXCT1, PAFAH1B3, PCM1, PIGB, PIP4K2B, POLB, POP4, PPP1R13B, PSME2, PTPRC, PUF60, RAB31,
REEP4, RETREG2, RNMT, RPL39L, RPN1, SACK1E, SATB1, SHC1, SMIM2, SPAG7, STAT5B, TDRD3, TGFBR2, TIMM10B, TIMM17B, TRAM2, TRAPPC6A, UBE3C, WASF3, XBP1, YKT6, ZC2HC1C, ZNF821, ZNF83, ZNF862

Set: CPC001 HCC515 24H-imd 0354-10.0
